Gene set: CRCGN009_HEPG2_24H:D18
Species: Homo sapiens
Database: Harmonizome dataset Carcinogenome Chemical Perturbation Carcinogenicity Signatures
Description: acrolein 1.28 um perturbation at 24 h in HEPG2 (Carcinogenome)
Set type: small molecule perturbation
Association: gene-small molecule perturbation associations by differential expression of gene following small molecule perturbation
Measurement: gene expression by L1000 assay

Increased expression (42):
- RPL39L (ribosomal protein L39 like)
- RPP38 (ribonuclease P/MRP subunit p38)
- MYLK (myosin light chain kinase)
- C2CD2 (C2 calcium dependent domain containing 2)
- INPP4B (inositol polyphosphate-4-phosphatase type II B)
- RELB (RELB proto-oncogene, NF-kB subunit)
- MAP7 (microtubule associated protein 7)
- E2F2 (E2F transcription factor 2)
- RAB21 (RAB21, member RAS oncogene family)
- IKBKE (inhibitor of nuclear factor kappa B kinase subunit epsilon)
- DYRK3 (dual specificity tyrosine phosphorylation regulated kinase 3)
- PMM2 (phosphomannomutase 2)
- NUDT9 (nudix hydrolase 9)
- FZD7 (frizzled class receptor 7)
- ANO1 (anoctamin 1)
- CYCS (cytochrome c, somatic)
- RXYLT1 (ribitol xylosyltransferase 1)
- GADD45A (growth arrest and DNA damage inducible alpha)
- TIAM1 (TIAM Rac1 associated GEF 1)
- GPER1 (G protein-coupled estrogen receptor 1)
- TBPL1 (TATA-box binding protein like 1)
- MAP3K4 (mitogen-activated protein kinase kinase kinase 4)
- FZD1 (frizzled class receptor 1)
- PPARG (peroxisome proliferator activated receptor gamma)
- RPS6KA1 (ribosomal protein S6 kinase A1)
- CCNA1 (cyclin A1)
- SEPHS1 (selenophosphate synthetase 1)
- SOX30 (SRY-box transcription factor 30)
- OPTN (optineurin)
- MKNK1 (MAPK interacting serine/threonine kinase 1)
- MILR1 (mast cell immunoglobulin like receptor 1)
- PDSS1 (decaprenyl diphosphate synthase subunit 1)
- DYNLT3 (dynein light chain Tctex-type 3)
- SYNPO2L (synaptopodin 2 like)
- OCA2 (OCA2 melanosomal transmembrane protein)
- TEX10 (testis expressed 10)
- EPHA1 (EPH receptor A1)
- KIF16B (kinesin family member 16B)
- RNF32 (ring finger protein 32)
- RBMXL2 (RBMX like 2)
- RBM47 (RNA binding motif protein 47)
- GSG1 (germ cell associated 1)

Decreased expression (38):
GDF15, CCNB2, CNDP2, UBE3C, CCDC86, OXA1L, DNM1L, CSK, PKIG, GNAS, NGRN, SNX11, ITGB1BP1, HSD17B11, MAP4K4, PPP2R3C, HMGCS1, TXNDC9, TARBP1, RNF167, IARS2, SCCPDH, CDC20, SLC35F2, ARL17B,
DNTTIP2, HMG20B, CHST10, KYAT3, ST6GALNAC2, CACNA2D3, DHRS7, HAT1, ANKRD10, USP3, RANBP6, SF3A3, IDH1
